Organism: Homo sapiens
Source: DSigDB
Evidence: expression signature from Connectivity Map microarrays

Up in HL60 cells (5):
DDX3X, MIR612, NEAT1, NXT2, THBS1

Down in MCF7 cells (49):
- ACTB (actin beta)
- ANAPC5 (anaphase promoting complex subunit 5)
- ANP32A (acidic nuclear phosphoprotein 32 family member A)
- ATP6V1A (ATPase H+ transporting V1 subunit A)
- BUB1 (BUB1 mitotic checkpoint serine/threonine kinase)
- C6orf62 (chromosome 6 open reading frame 62)
- CLDN3 (claudin 3)
- DDX3X (DEAD-box helicase 3 X-linked)
- DHX9 (DExH-box helicase 9)
- EIF2S3 (eukaryotic translation initiation factor 2 subunit gamma)
- EIF5A (eukaryotic translation initiation factor 5A)
- ENO1 (enolase 1)
- EPRS1 (glutamyl-prolyl-tRNA synthetase 1)
- ERG28 (ergosterol biosynthesis 28 homolog)
- ERLIN1 (ER lipid raft associated 1)
- FUS (FUS DNA/RNA binding protein)
- GATD3 (glutamine amidotransferase class 1 domain containing 3)
- GDI2 (GDP dissociation inhibitor 2)
- GNB5 (G protein subunit beta 5)
- HSPA4 (heat shock protein family A (Hsp70) member 4)
- KIF22 (kinesin family member 22)
- KPNA1 (karyopherin subunit alpha 1)
- LOC100505991
- MCM4 (minichromosome maintenance complex component 4)
- MED6 (mediator complex subunit 6)
- ORC5 (origin recognition complex subunit 5)
- PICALM (phosphatidylinositol binding clathrin assembly protein)
- PIGC (phosphatidylinositol glycan anchor biosynthesis class C)
- POLR2E (RNA polymerase II, I and III subunit E)
- PPIF (peptidylprolyl isomerase F)
- PRP4K (pre-mRNA processing factor kinase PRP4K)
- RAB5A (RAB5A, member RAS oncogene family)
- RNFT1 (ring finger protein, transmembrane 1)
- RRM1 (ribonucleotide reductase catalytic subunit M1)
- SDHC (succinate dehydrogenase complex subunit C)
- SPTLC1 (serine palmitoyltransferase long chain base subunit 1)
- SRSF1 (serine and arginine rich splicing factor 1)
- STIP1 (stress induced phosphoprotein 1)
- SYTL2 (synaptotagmin like 2)
- TAF9B (TATA-box binding protein associated factor 9b)
- TAGLN2 (transgelin 2)
- TBC1D3P1-DHX40P1 (TBC1D3P1-DHX40P1 readthrough, transcribed pseudogene)
- TMED2 (transmembrane p24 trafficking protein 2)
- TMEM230 (transmembrane protein 230)
- TSN (translin)
- VAMP3 (vesicle associated membrane protein 3)
- WDR1 (WD repeat domain 1)
- YWHAZ (tyrosine 3-monooxygenase/tryptophan 5-monooxygenase activation protein zeta)
- ZFYVE21 (zinc finger FYVE-type containing 21)

Down in PC3 cells (2):
- CYP1B1 (cytochrome P450 family 1 subfamily B member 1)
- TAF15 (TATA-box binding protein associated factor 15)

Up in PC3 cells (20):
AMIGO2, AMOTL2, CCN1, CCN2, CHAC1, CXCL1, CXCL6, CXCL8, DNAJB9, DUSP5, HDAC9, HERPUD1, HMOX1, ICAM1, MET, NAV3, PTGS2, TGFB2, THBS1, TUFT1

Compound: domperidone
